Organism: Homo sapiens
Source: Harmonizome dataset NIBR DRUG-seq U2OS MoA Box Gene Expression Profiles
Set type: drug perturbation
Association: gene-drug perturbation associations by differential expression of gene following drug perturbation
Measurement: gene expression by RNA-seq

Increased expression (18):
- COX6A1 (cytochrome c oxidase subunit 6A1)
- RPLP1 (ribosomal protein lateral stalk subunit P1)
- CCT7 (chaperonin containing TCP1 subunit 7)
- RPS14 (ribosomal protein S14)
- PSMB6 (proteasome 20S subunit beta 6)
- SNRPD2 (small nuclear ribonucleoprotein D2 polypeptide)
- UQCR10 (ubiquinol-cytochrome c reductase, complex III subunit X)
- RPL38 (ribosomal protein L38)
- COX6B1 (cytochrome c oxidase subunit 6B1)
- RPL35A (ribosomal protein L35a)
- RPS27 (ribosomal protein S27)
- RPLP2 (ribosomal protein lateral stalk subunit P2)
- UQCR11 (ubiquinol-cytochrome c reductase, complex III subunit XI)
- FAU (FAU ubiquitin like and ribosomal protein S30 fusion)
- COMMD4 (COMM domain containing 4)
- BLVRB (biliverdin reductase B)
- RPS21 (ribosomal protein S21)
- S100A6 (S100 calcium binding protein A6)

Decreased expression (2):
MYL6 MAGED1

Set: BB-75-YK01_10uM
Dose=10uM, 4-Phenylmethoxy-6-oxa-1-azabicyclo[3.2.1]octan-7-one (Novartis, 74349553)
Link: https://pubchem.ncbi.nlm.nih.gov/compound/74349553
